LJP009 HCC515 24H-JNK-IN-5A-10
Homo sapiens, Enrichr library LINCS L1000 Chem Pert

Set type: genes differentially expressed after treatment with a drug or compound
Resource: https://clue.io/

Up-regulated or higher (38):
CCNA2 IGFBP7 KIF14 CLIC4 KIF20A COL2A1 TPM1 PSRC1 UBE2S NRIP1 FEZ1 TNC TMSB15A LMO3 DLGAP5 FOSL1 YKT6 RHOB AURKA TIMP3 GPM6B TSC22D3 SPINK2 FHL1 GPSM2
NDC80 CCNI PLK1 CD24 CDC20 RAB4A CCNB2 RPS4Y1 TFPI CRABP1 MT1H PRG2 RPS6KA2

Down-regulated or lower (60):
AHCY, AKAP12, ALDH1A1, C1QBP, CCDC86, CCL20, CCN3, CD74, CFB, CFI, COBLL1, COPS7A, CXCL8, DCN, EIF5A, F5, GDF15, GPX2, HES1, IFITM1, IGFBP3, IGHM, KCTD12, KRT23, LCN2,
LEF1, LGALS3BP, LGR5, LOC100505650, LXN, LYZ, MMP12, MMP7, MORC4, MYC, NFKBIA, PGGHG, PLAAT4, PTGIS, QPCT, RETREG1, ROBO1, S100A9, S100P, SCGB2A1, SCNN1A, SCO2, SERPINA1, SERPINF1, SPON1,
TAF1D, TBC1D4, TCIM, TMEM176B, TNFAIP3, TSPAN8, VAV3, VCAN, WFDC2, XIST
